AA-99-HG56_0.1uM
Homo sapiens, Harmonizome dataset NIBR DRUG-seq U2OS MoA Box Gene Expression Profiles

Dose=0.1uM, Norketotifen, Histamine Receptor Antagonists targeting HRH1, HRH4, HRH2, HRH3 (Novartis, 9904236)

Link: https://pubchem.ncbi.nlm.nih.gov/compound/9904236
Set type: drug perturbation
Association: gene-drug perturbation associations by differential expression of gene following drug perturbation
Measurement: gene expression by RNA-seq

Increased expression (12):
- PGP (phosphoglycolate phosphatase)
- RHOG (ras homolog family member G)
- RPS9 (ribosomal protein S9)
- COX7C (cytochrome c oxidase subunit 7C)
- RPL23 (ribosomal protein L23)
- VAPA (VAMP associated protein A)
- GNAS (GNAS complex locus)
- MAPK12 (mitogen-activated protein kinase 12)
- TNNT1 (troponin T1, slow skeletal type)
- NDUFS5 (NADH:ubiquinone oxidoreductase subunit S5)
- CDC20 (cell division cycle 20)
- RPL36 (ribosomal protein L36)

Decreased expression (2):
MOB3C, PITHD1
